Organism: Homo sapiens
Source: CM4AI KOLF21J CRISPRi Gene Perturbation Atlas, Harmonizome

Up-regulated genes (211):
ABCD2, ACBD5, ACE2, ADGRA1, ADRB3, AGAP2, AGR2, AICDA, AKNAD1, ALAS2, ANKRD33, APLNR, APOL6, ARFIP1, ARHGAP15, ARMC12, ARPP21, ASMT, ASPA, AVP, BDP1, BEST3, BPIFA2, BSCL2, BSND,
BSPH1, BTBD16, BTNL8, C11orf86, C1orf105, C1orf141, C3orf80, C7orf33, C9orf152, CA6, CA7, CABS1, CACNA1S, CALHM1, CALY, CARD8, CCDC196, CCL15, CD6, CEACAM16, CEBPE, CELA3B, CEMP1, CFAP206, CGB2,
CIROP, CLEC3A, CRYAA, CYP24A1, CYP4F12, CYP4F8, DEFB109B, DGAT2L6, DHH, DLX3, DMBX1, DNAJC16, DNAJC5G, DNPEP, DRD2, EGLN1, ELOVL1, ERAP2, ESX1, FAM81B, FAM90A24, FBLN5, FBXL15, FBXO40, FBXW10B,
FGF4, FGL2, FKBP1B, GBP1, GCSAM, GHRH, GJB6, GLYAT, GNG8, GPR35, GPR55, GPR61, GPX6, GRAP2, HES4, HHEX, HNF4A, IL1RAPL1, ITGAM, ITGAV, ITGBL1, ITK, KCNK4, KCNRG, KCNT1,
KLK3, KRT86, LCN10, LMTK1, LOC124902436, LRRK2, MAG, MAJIN, MARCHF7, MB, MEIG1, MID2, MMEL1, MORC1, MPP4, MS4A5, MSMP, MT3, MUC13, MUC16, MYBPHL, MYF5, MYL3, MYO1A, MYOM2,
MYOZ2, NAA10, NDUFA13, NGLY1, NIM1K, NKX2-6, NLRP9, NPR3, NR4A3, NR6A1, NRGN, NYAP2, PALM, PAX5, PAX8, PCBP2, PCYT2, PDYN, PFKFB4, PGC, PGLYRP2, PHOX2A, PIK3R6, PKDREJ, PLEKHA5,
POLK, POT1, POU4F1, PPEF2, PPFIBP2, PRKCA, PRSS21, PSD2, PTGDR2, PTGER1, PTH2, PTPRC, PXT1, PYHIN1, RAB17, RBP4, RGMB, RGS11, RNASE9, RNF19A, RNF20, SETD1A, SH3GLB2, SIRT1, SLC15A4,
SLC17A1, SLC25A31, SLC25A41, SLC6A13, SLCO2B1, SLFN5, SNTN, SPDYE14, SPEM2, SPMIP9, SPNS3, SPSB2, SSMEM1, STMND1, STYXL2, SUSD2, SYCP2, TBC1D2, TDRD10, TEX13B, TIGIT, TLE6, TMPRSS6, TNFRSF9, TNFSF15,
TRIM23, TSHZ3, UGT2B17, ULBP1, UPK3B, XIRP1, XKR8, ZC3H12D, ZNF281, ZNF320, ZP1

Silenced gene: DBX2
